Gene list: BD 1008
Species: Homo sapiens
Database: Harmonizome dataset DeepCoverMOA Drug Mechanisms of Action
Link: https://pubchem.ncbi.nlm.nih.gov/compound/126388
Set type: drug perturbation
Association: gene-small molecule associations by differential expression of gene following small molecule perturbation
Measurement: protein expression by mass spectrometry

High expression (98):
- CELSR3 (cadherin EGF LAG seven-pass G-type receptor 3)
- ARHGAP22 (Rho GTPase activating protein 22)
- MYH4 (myosin heavy chain 4)
- KDM5B (lysine demethylase 5B)
- MPHOSPH9 (M-phase phosphoprotein 9)
- TTLL4 (tubulin tyrosine ligase like 4)
- SYDE2 (synapse defective Rho GTPase homolog 2)
- ABCB4 (ATP binding cassette subfamily B member 4)
- ATXN1 (ataxin 1)
- PDE5A (phosphodiesterase 5A)
- PSAP (prosaposin)
- FAM177A1 (family with sequence similarity 177 member A1)
- C2CD3 (C2 domain containing 3 centriole elongation regulator)
- CYBA (cytochrome b-245 alpha chain)
- PAFAH1B2 (platelet activating factor acetylhydrolase 1b catalytic subunit 2)
- SETD9 (SET domain containing 9)
- IFI30 (IFI30 lysosomal thiol reductase)
- KMT2B (lysine methyltransferase 2B)
- MYH2 (myosin heavy chain 2)
- PTMA (prothymosin alpha)
- APOB (apolipoprotein B)
- CD63 (CD63 molecule)
- ZNF428 (zinc finger protein 428)
- RBBP4 (RB binding protein 4, chromatin remodeling factor)
- PTPN18 (protein tyrosine phosphatase non-receptor type 18)
- SGTB (small glutamine rich tetratricopeptide repeat co-chaperone beta)
- PTMS (parathymosin)
- ARFGEF3 (ARFGEF family member 3)
- CEP63 (centrosomal protein 63)
- DNAH6 (dynein axonemal heavy chain 6)
- SOD1 (superoxide dismutase 1)
- MYH7B (myosin heavy chain 7B)
- OSTF1 (osteoclast stimulating factor 1)
- CELSR2 (cadherin EGF LAG seven-pass G-type receptor 2)
- CSTF2 (cleavage stimulation factor subunit 2)
- TJAP1 (tight junction associated protein 1)
- NFKBIE (NFKB inhibitor epsilon)
- SET (SET nuclear proto-oncogene)
- TTC1 (tetratricopeptide repeat domain 1)
- DERPC (DERPC proline and glycine rich nuclear protein)
- NLGN2 (neuroligin 2)
- MYL6 (myosin light chain 6)
- RAD23B (RAD23 nucleotide excision repair protein B)
- EIF3C (eukaryotic translation initiation factor 3 subunit C)
- GCSH (glycine cleavage system protein H)
- ANP32A (acidic nuclear phosphoprotein 32 family member A)
- POLR1H (RNA polymerase I subunit H)
- MIEN1 (migration and invasion enhancer 1)
- DCTN2 (dynactin subunit 2)
- DAP (death associated protein)
- PAIP2 (poly(A) binding protein interacting protein 2)
- DBNL (drebrin like)
- CALM2 (calmodulin 2)
- AKIRIN2 (akirin 2)
- INPP5J (inositol polyphosphate-5-phosphatase J)
- DDAH2 (DDAH family member 2, ADMA-independent)
- NRBF2 (nuclear receptor binding factor 2)
- SYAP1 (synapse associated protein 1)
- MBP (myelin basic protein)
- HIPK1 (homeodomain interacting protein kinase 1)
- SUGCT (succinyl-CoA:glutarate-CoA transferase)
- RCN1 (reticulocalbin 1)
- H1-0 (H1.0 linker histone)
- AKT1S1 (AKT1 substrate 1)
- PITPNM1 (phosphatidylinositol transfer protein membrane associated 1)
- ANP32E (acidic nuclear phosphoprotein 32 family member E)
- FDFT1 (farnesyl-diphosphate farnesyltransferase 1)
- FAN1 (FANCD2 and FANCI associated nuclease 1)
- CALU (calumenin)
- TPM3 (tropomyosin 3)
- RNASEH2C (ribonuclease H2 subunit C)
- HEBP2 (heme binding protein 2)
- CKS2 (CDC28 protein kinase regulatory subunit 2)
- CDA (cytidine deaminase)
- ATP5IF1 (ATP synthase inhibitory factor subunit 1)
- UBAP1 (ubiquitin associated protein 1)
- STMN2 (stathmin 2)
- ZFAT (zinc finger and AT-hook domain containing)
- KHSRP (KH-type splicing regulatory protein)
- ERICH5 (glutamate rich 5)
- TMEM248 (transmembrane protein 248)
- RCN2 (reticulocalbin 2)
- PPP1R2 (protein phosphatase 1 regulatory inhibitor subunit 2)
- HPCAL4 (hippocalcin like 4)
- TPM2 (tropomyosin 2)
- ZBTB4 (zinc finger and BTB domain containing 4)
- PEX5 (peroxisomal biogenesis factor 5)
- PTTG1IP (PTTG1 interacting protein)
- TANK (TRAF family member associated NFKB activator)
- RNASET2 (ribonuclease T2)
- TTN (titin)
- EPS15 (epidermal growth factor receptor pathway substrate 15)
- TPM4 (tropomyosin 4)
- IGBP1 (immunoglobulin binding protein 1)
- IFITM3 (interferon induced transmembrane protein 3)
- GINS4 (GINS complex subunit 4)
- GINS3 (GINS complex subunit 3)
- NASP (nuclear autoantigenic sperm protein)

Low expression (99):
SBSN NAAA ASAH1 TREX1 SMPD1 FGB WASF3 PPT1 ZNF22 SPPL2A LRRK2 DKK1 ERCC6 RNF139 POP5 MT-ND4 EEF1A1 CKM TFCP2L1 NIPA2 FCF1 TK2 CCNQ WNT10B GSTA1
KLHL24 ANTKMT TNFRSF1A VTN CCDC77 UNC5B BTBD3 PDGFC DNLZ BAIAP2 CLN5 CCAR2 PLEKHJ1 MFGE8 SLC43A2 PLK4 WDR83 PRG4 SIKE1 CRPPA ZNF277 EIF2B4 EFCAB14 DGKD PAQR7
MTF1 SERPINB8 EOGT TMOD2 FRRS1 ASNSD1 HHEX PLCB1 SCNM1 SLC22A23 WDR53 ACTR3B DYNC2I1 PEX6 TMEM147 THBS1 TIMP3 TRIM23 F2 TOB2 TP53 PLXNB1 HM13 GRHL1 PRR3
APOE F5 COMTD1 ATL1 MIPOL1 CLK1 BLOC1S6 TASP1 SULF2 SMARCD3 TNNI3 NFKBIL1 FAM13A ADCY5 ELMO1 TSPAN14 POC5 MANEAL FN1 SNX13 TUBAL3 ZDHHC8 CSGALNACT2 RLIG1
